# Ethosuximide-1200 mg/kg in Water-Rat-Heart-1d

Organism: Rattus norvegicus
Source: Enrichr library DrugMatrix
Set type: genes differentially expressed in rat or human cells and tissues after a compound
Resource: https://ntp.niehs.nih.gov/drugmatrix/

Up-regulated or higher (288):
Sars1, Oxr1, Tsc22d4, Glod5, Cpt1b, Map3k12, Zeb1, Hacd2, Psmd4, Rps6, Rgs5, Tmod1, Pum1, Abi1, Ghdc, Tsc22d2, Med1, Aldh6a1, Fyttd1, Rpp14, Erlec1, Acat1, Nptxr, Pdia3, Stat3,
Dlat, Msl2, Socs2, Enpp2, Ybx3, Pcmtd2, Rbm25l1, Abcc4, Pcmtd1, Mrpl43, Nfib, Tnrc6a, Ldb3, Txnip, Camk2n1, Atp6v1c1, Efr3a, Zbtb7a, Klf9, Sertad2, Msi2, Atp2b1, Ube2b, Inpp4b, Prkar2a,
Utp3, Spop, Ccdc86, Mrpl45, Anp32a, Rasa1, Desi2, Plpp3, Tsn, Clcn1, Mpp1, Cul3, Gadd45a, Hip1, Mrpl18, Gda, Kcnk3, Ccnt2, Qki, Pgap6, Cd47, Hddc2, Ints13, Rai14, Ankrd10,
Cox5a, Tmem126a, Cr1l, Pdpk1, Faap24, Slk, Vps51, Kmt5a, Abcc1, Fitm2, Ddx6, Loxl2, Ahdc1, Tmod3, Pts, Ccnd2, Eif2b4, Myo9b, Cdc42, Rabl6, Ddx24, Srrm2, Ppp3ca, Scn7a, Nt5e,
Stx4, Mmp2, Mylk3, Etfb, Copz1, Csde1, Pxmp4, Rbbp7, Dnajb9, Paics, Tor1aip1, Sert1, Gnao1, Il6st, Hspa13, Mfn2, Rnf166, Papola, Atp5f1c, Ccng1, Gatad2a, Cpd, Dcn, Slc25a30, Sp4,
Pdk4, Anp32e, Sc5d, Srsf5, Thada, Cdc50a, Rps11, Wbp1l, Park7, Mgat3, Dyrk2, Zcchc7, Herpud1, Hrg, Ttn, Yme1l1, Ybx1, Gpcpd1, Cul5, Pccb, Rab8b, Ppp4r3a, Usp2, Gsk3b, Tcf4,
Ube2j2, Zdhhc20, Capn15, Rmnd5a, Tmed7, Sdhd, Txlnb, Atp1b1, Tmem134, Galnt2, Ube2g1, Klf4, Lrp6, Homer2, Cldnd1, Gapvd1, Nlgn2, Hmga2, Mtdh, Atp5mc2, Stt3b, Foxa3, Usp7, Gpr21, Mterf4,
Ppargc1a, Brpf1, Hectd1, Pdlim5, Fth1, Cnot7, Hnrnpa1, Rock2, Cryab, Rtn4, Cavin1, PMF31, Cxxc5, Pabir1, Ikzf5, Adora3, Aoc3, Zfp36l1, Cd36, Myadml2, Mxd4, Secisbp2l, Trappc5, Magt1, Penk,
Mrps15, Adipor2, Ckm, Nf1, Clic5, Cblb, Prkaa2, Palm2akap2, Lman1, Sorbs1, Arhgef12, Prph, Atp5f1a, Bmpr1a, P4ha1, Inhbe, Sgcb, Zfp330, Dapk1, Slc25a4, Eif3a, Rpl12, Trio, Ednrb, Cipc,
Glul, Sorbs2, Rab12, Ak3, Cisd2, Npm1, Cdh13, Dst, Mef2a, Casq2, Chd7, Ppp1r18, Klf7, Tacr1, Camk2g, Dusp7, Mtmr9, Chst10, Lamp2, Cdk19, Rbsn, Add3, Isg20l1, Fam162a, Cacna2d1,
Rcor1, Banf1, Wdr37, Bmpr2, Igfbp5, Lmod2, Baat, Urod, Gpatch8, Etf1, Rgs4, Scn4a, Sppl2a, Cpne3, Rxrg, Csrp3, Zranb2, Slc7a9, Pecr, Brd2, Klf6, Tob2, Ehd4, Popdc2, Hand1,
Maf, Slc4a4, Hibadh, Rpp25l, Irf2bpl, Rhoa, Clic2, Mrps5, Acsl1, Dusp2, Psma4, Gldc, Hspa5

Down-regulated or lower (312):
Acaa2, Acadm, Acads, Acadvl, Acta1, Acta2, Actn2, Adamtsl4, Adprhl1, Agl, Akr1a1, Akr1b1, Akt2, Anapc5, Anxa1, Anxa5, Ap2m1, Apoo, Arhgap21, Arid2, Asb8, Atp5f1d, Atp5mc1, Atp5mf, Atp5pb,
Atp5po, Atp6v1h, Bola3, Bri3, Bsg, Btbd1, C18h18orf32, C1qbp, C20h6orf136, Calm2, Calm3, Cav1, Cavin2, Cavin3, Cd74, Chchd4, Ciapin1, Cidea, Cisd1, Clu, Coa5, Col4a1, Col4a5, Col6a1, Col6a3,
Copa, Cops9, Coq10a, Cox19, Cox6a2, Cox7a2l, Cox7b, Cox8b, Crat, Cs, Cstb, Ctbp1, Cuta, Cycs, Ddit4l, Ddx50, Decr1, Degs1, Dek, Dennd5a, Dhrs11, Dhrs7c, Dnaja2, Dnpep, Dpp7,
Dsp, Dusp3, Eci3, Egln3, Ehd2, Eif4a1, Eln, Emc10, Fabp4, Fbl, Fbxw11, Fhl1, Fhl2, Flna, Fmc1, Fundc1, G0s2, Gnb1, Gpx3, Grpel1, Gspt1, Guk1, Gypc, Habp4, Hacd1,
Hadh, Hadhb, Hcfc1r1, Hfe, Hhatl, Hipk1, Hk1, Hopx, Hprt1, Hrc, Hspa8, Hspb6, Hspb8, Hspe1, Ibsp, Idh3g, Immt, Ints14, Iqsec2, Itga7, Itgb1bp2, Kat2b, Kgd4, Kiaa1191, Lamtor1,
Ldha, Ldhal1, Ldhb, Lgals3bp, Lix1l, Lmcd1, LOC100910973, LOC685548, Lrpprc, Ltbp4, Luc7l2, Macrod1, Maf1, Man1c1, Marchf6, Mavs, Mcee, Mcrip2, Mdh1, Mdh2, Me3, Micos10, Mif, Miga2, Mlip,
Mmp15, Mpc1, Mrfap1, Mrpl17, Mrpl28, Mrps14, Mrps16, Mrps23, Mrps24, Mrps35, Mrps7, Mrps9, Msrb1, Mtus1, Myadm, Mybpc3, Myh9, Myl3, Nap1l4, Ndfip1, Ndufa10l1, Ndufa3, Ndufa5, Ndufaf8, Ndufb10,
Ndufb8, Ndufs7, Ndufv2, Nedd4, Nek7, Nisch, Nme2, Nnt, Nrep, Obscn, Ola1, Oxa1l, Pcsk6, Pdk1, Pdlim3, Perp, Pgam1, Pgk1, Phb2, Pitpnb, Pkdcc, Pkp2, Pla2g5, Plcg1, Plec,
Plpp7, Pmp22, Poglut3, Pole4, Popdc1, Ppa1, Ppif, Ppp1cb, Ppp2r1b, Ppp4r1, Prdx1, Prdx2, Psma2, Psmb3, Psmb7, Psmc5, Psmd12, Psme1, Ptgr2, Rab11a, Rab11b, Rack1, Raly, Rangrf, Rbm39,
Rbms2, Rcan2, Rere, Retreg1, RGD1561181, Rhot1, Rnf10, Rpl10, Rpl10a, Rpl23, Rpl29, Rpl32, Rps10, Rps15, Rps17, Rps19, Rps3a, Rpsa, Rrad, Rraga, Rtl8a, S100a1, Samm50, Sccpdh, Schip1,
Scp2, Sdcbp, Sdhb, Selenof, Selenop, Selenow, Septin2, Serf2, Shank3, Sirt5, Slain2, Slc12a7, Slc25a3, Slc38a2, Slc4a3, Smim7, Smyd2, Snx3, Sox18, Sparc, Sptbn1, Srsf11, Stmn1, Sub1, Sugp2,
Tagln2, Tbc1d9b, Tfrc, Tgm2, Timm10, Tln1, Tmed2, Tmem14c, Tmem38a, Tmem50b, Tmem65, Tmem82, Tnni3, Tnni3k, Tomm22, Tpm1, Tpm4, Tpt1, Trak2, Trim28, Tsc22d1, Tspan12, Tspan3, Tuba1b, Tubb4b,
Txndc12, Ugp2, Uqcrc2, Usp5, Vdac3, Vegfa, Vegfb, Vim, Vps29, Wsb2, Ywhah, Zfand6
